# TCF12 KO MOUSE GSE27402 CREEDSID GENE 2168 DOWN

Organism: Mus musculus (genes given as human orthologs)
Source: ChEA3 benchmark signatures
Content: genes that go down after a single transcription factor is knocked out, knocked down or overexpressed (GEO study)

Genes (196):
CDK19, CD52, GIMAP8, MRPL22, CCNL1, MKNK2, CNP, RPL17, CALM2, NFKBIA, KLRD1, IL7R, HNRNPA2B1, TPT1, RFX7, NDUFB11, ACTL6A, BLOC1S2, LSM3, YTHDC1, HNRNPA0, RPS12, SMARCD2, B2M, SELENOP,
WNK1, PLCG2, BPTF, RPS25, RPL28, ACTR3, SATB1, SNX17, RAG1, LRWD1, RPL27A, VPREB1, MAT2A, CSTF2T, TSC22D1, RBM5, UBA52, HHEX, RPL9, LUC7L2, MACROH2A1, NDUFA13, LARP4B, SMIM15, SLC25A3,
RPL36, ARL3, SEC11C, TSPAN13, H2BC4, RPS11, DHX15, EIF4A2, BASP1, ALOX5AP, NISCH, XRCC6, ST8SIA4, PABPN1, ADGRG3, RCSD1, HOXA9, SRRM2, PPP2R1A, CLK1, FHIP2B, CHDH, TMSB10, BMS1, DVL1,
CTU2, RPS4X, MSI2, SUMO2, SARAF, RPS14, DNTT, SS18, CMAHP, RPS21, CCM2, SHCBP1, DGKZ, RPL7A, OAZ1, SRSF6, EEF2K, PTEN, RPL23, PAM16, RPL39, HMGA2, DAXX, UBC, CNTD1,
SDF2, ABHD4, CELF2, EID1, BLNK, DDX17, SRSF5, RPL35, JARID2, ATP5PB, RPS26, ARGLU1, PLEKHA2, TCF4, MALAT1, PPP1CC, CCT2, RBBP4, CHMP4B, TMEM230, RPS8, RPL13, ATF1, SIRT3, FKBP3,
XBP1, SHISA5, PNP, ATP6AP2, IGFBP4, PDE2A, IVNS1ABP, STT3B, RPSA, ZC3H11A, PLAC8, CHST15, CRIP1, ELF1, CALR, PAIP2, CORO1A, ERO1A, LBR, MYB, RPL26, IQGAP1, NOTCH1, SDC4, RPS28,
FBP1, UBA7, PTPRC, HP1BP3, SERINC3, TPM4, MATR3, ZCCHC7, TMA7, AGO1, MED13L, CCAR1, RPS20, STK10, RPL23A, AKIRIN1, LUC7L3, THOC2, JTB, MORF4L1, COX7A2L, PPP2CA, VDAC3, GDI2, RPS13,
RPS29, IL17RE, ZMIZ1, TTC13, SULF2, CTSS, NLRC5, NHERF1, PTP4A2, TENT4B, CD164, RNF166, IL18, FRMD6, ATP6V1D, GLTP, KBTBD11, RPS23, CAMKK2, ZSCAN26, RPL22L1
